# CRCGN015_MCF10A.TP53.M_24H:C16

Organism: Homo sapiens
Source: Harmonizome dataset Carcinogenome Chemical Perturbation Carcinogenicity Signatures
Set type: small molecule perturbation
Association: gene-small molecule perturbation associations by differential expression of gene following small molecule perturbation
Measurement: gene expression by L1000 assay

1-nitronaphthalene 100.97 um perturbation at 24 h in MCF10A.TP53.M (Carcinogenome)

Increased expression (27):
- CHMP6 (charged multivesicular body protein 6)
- WFS1 (wolframin ER transmembrane glycoprotein)
- LGMN (legumain)
- ARID5B (AT-rich interaction domain 5B)
- YTHDF1 (YTH N6-methyladenosine RNA binding protein F1)
- ZNF451 (zinc finger protein 451)
- STAP2 (signal transducing adaptor family member 2)
- ZBTB35 (zinc finger and BTB domain containing 35)
- ATP9A (ATPase phospholipid transporting 9A)
- PODXL2 (podocalyxin like 2)
- HPRT1 (hypoxanthine phosphoribosyltransferase 1)
- SMARCC1 (SWI/SNF related BAF chromatin remodeling complex subunit C1)
- MICALL1 (MICAL like 1)
- GTPBP8 (GTP binding protein 8)
- METRN (meteorin, glial cell differentiation regulator)
- MRGBP (MRG domain binding protein)
- SLC9B2 (solute carrier family 9 member B2)
- ABL1 (ABL proto-oncogene 1, non-receptor tyrosine kinase)
- TCFL5 (transcription factor like 5)
- DENND2D (DENN domain containing 2D)
- GBP2 (guanylate binding protein 2)
- TJP3 (tight junction protein 3)
- TRPS1 (transcriptional repressor GATA binding 1)
- ASB13 (ankyrin repeat and SOCS box containing 13)
- B3GNT3 (UDP-GlcNAc:betaGal beta-1,3-N-acetylglucosaminyltransferase 3)
- ANO1 (anoctamin 1)
- MAT2B (methionine adenosyltransferase 2 non-catalytic beta subunit)

Decreased expression (37):
KRT14, LRPAP1, GRN, PUF60, MSMO1, TCTA, RPS5, BASP1, NUSAP1, SNCA, ANKRD10, ATP11B, ACAA1, SCRIB, CANT1, REXO2, GFUS, REEP5, NGRN, GPAA1, KRT6A, UQCR10, EMC7, GPR183, SERPINE1,
ERP29, KRT5, CYP51A1, MTERF3, ATP10D, EIF1B, DBF4, ATP6AP1, RPL27A, LGALS7B, TMEM222, PDCD6IP
